Gene set: GSE217783,GSE217784 1 V 0 METFORMIN MOUSE
Species: Mus musculus
Database: Enrichr library RummaGEO DrugPerturbations 2025
Study: GSE217783, GSE217784
Set type: genes differentially expressed after treatment with a drug or compound
Resource: https://rummageo.com/

Up-regulated or higher (13):
Pcbp3, Chac1, Mybl2, Myo1d, F2rl3, Pkmyt1, Trib3, Spmip6, Ugt3a1, Pla2g4f, Fth1, Chmp1a, Sypl2

Down-regulated or lower (13):
Sstr5, C1qtnf7, Grsf1, Asap1, Smoc2, Slc14a2, Myoc, Pds5a, Traf3ip2, Ackr2, Dnase1l3, Aunip, Hexa
